# AC-43-ZC52_10uM

Organism: Homo sapiens
Source: Harmonizome dataset NIBR DRUG-seq U2OS MoA Box Gene Expression Profiles
Set type: drug perturbation
Association: gene-drug perturbation associations by differential expression of gene following drug perturbation
Measurement: gene expression by RNA-seq

Dose=10uM, (R)-OH-N-propylnoraporphine, Dopamine D1 Receptor Ligands;Dopamine D3 Receptor Ligands;Dopamine D2 Receptor Ligands targeting DRD1, DRD2, DRD3 (Novartis, 10333842)

Increased expression (12):
RPLP1, BLVRB, NDUFAF8, S100A6, S100A2, COX7C, NOP53, PSMB3, TRMT112, RPS7, RPS3, PSMD11

Decreased expression (4):
- DHRS2 (dehydrogenase/reductase 2)
- CLU (clusterin)
- PKM (pyruvate kinase M1/2)
- ENO1 (enolase 1)

Link: https://pubchem.ncbi.nlm.nih.gov/compound/10333842
